MBD3 (DataSet_03_160)
Homo sapiens, KnockTF

Method: differential expression after knockdown or knockout of a transcription factor or cofactor; direction is not given

Most changed genes, in the source's order (500):
SERPINF1, CDH13, KRT81, AMTN, MUC13, SNORD103A, NT5E, C4BPA, LGR5, GDPD3, PYGM, SPARC, AKR1C2, SUCNR1, BGN, ANTXR2, ZNF257, SNORA38B, H2BC14, CYP24A1, H19, LIPK, PTGS1, EDN1, RBP4,
H1-0, C5orf46, SERPINB3, PGCKA1, ANGPTL4, MMP2, ATP6V0A4, GMPR, NRCAM, SCARNA4, SCARNA12, MYOCD, H2AC15, EDIL3, CD248, LUM, PLIN2, ERBB4, SEPTIN3, MFAP4, CLDN7, FST, HNRNPA3P1, GREM2, SLC26A2,
S100A3, SERPINI1, BIRC3, ACTA2, PLAU, JAKMIP2, CDH2, SLITRK6, ANGPTL2, SNORA16B, SRPX, C3, MYCNOS, ZNF528, MYLK3, PNLIPRP2, HTR1D, FN1, TMEM229B, KCNH1, TNC, ATF5, MKRN9P, SLC6A12, HSD17B7P2,
SCN9A, CLECL1, LRRC17, ANXA3, MIR27B, DCAF8L2, ITGA2, MIR31, CACNA1H, SLC38A3, SNORA60, CD36, MGP, LPAR1, ARFGEF3, TAS2R3, EDN2, SERPINE2, CDH6, B3GNT5, ST6GALNAC2, PHLDA1, SLC29A4, DES, ITGA6,
MIR29A, DIO2, FCGR2A, SLC7A2, PRSS8, NKAIN1, GALNT3, NFATC2, PLXDC2, ZNF114, PLCD4, FBN2, PDK4, AKR1C3, TNFAIP6, FBXO2, PAPPA2, CFHR4, KRT17, STAC2, JAG1, RNF157, CIMIP6, TAS2R46, NTN4,
ITGA3, KCTD16, TACR1, AP3M1, LGI3, IKZF2, AKAP9, INSL3, SNORA14A, FBXO25, RASSF4, BNIP3, MIR23B, OR4K13, ELOVL2, AS3MT, ZNF530, FLG, VAV3, FAM111A, SCARNA9, ZNF214, TNFSF10, XAGE5, NDRG1,
ZCCHC13, KBTBD12, VPS25, SNORA36C, SNORD53, FSTL1, ITGB6, EBF2, RAP1GAP, PDCD1LG2, DPT, REPS2, C4B, H4C3, OR7G1, LGSN, RFESD, TAS2R4, CA5A, FIBCD1, REG3G, PLCXD3, QPRT, MAPK8IP1, TF,
TDG, COQ10A, NELL2, SNORA14B, CD109, LCE3D, ABCC3, FAM24A, MIR141, FRAS1, PIWIL2, PPIL6, COXFA4L3, SLC16A4, BAGE3, PLAUR, DPY19L2P1, SH3BGRL3, DSG1, DNAH5, CYP8B1, MIR181B2, IFT46, AOC2, NCCRP1,
GNG4, GPAT3, C1GALT1C1, CCL4, MXRA5, ZNF204P, MICAL2, B3GNT4, SLC10A4, ARGFX, DEFB125, TGFB3, SNORD45B, OGDHL, DUSP9, GCKR, TFAP2D, STK38L, PRDM1, ADAMTS12, IGFBP7, LPAL2, SNORA10, SAA2, EPM2A,
EFEMP2, PKD1L1-AS1, COCH, ZNF443, TTC41P, RORC, USH1C, DKK1, PLA2G10, TYW1B, SCFD1, LTBP1, SAT1, VAMP8, CUZD1, HPD, CA9, USP27X, SNORA33, STARD10, ICAM1, ASF1A, APOC1, MIRLET7F2, TSPAN1,
PELO, MAP7D2, TEX9, PAPPA, KLRC2, WSB2, LRRCC1, YIPF7, H1-6, DEPDC4, MIR181A2, MIR98, LCE2C, SLC25A31, SCARNA6, CPNE2, ITGB5, MIR192, RPS5, SNORA2A, FBN1, IL7R, BDKRB1, OR2A2, IDS,
THSD4, FLNC, H3C12, SCARNA11, KCNV1, ADGRL4, SLC19A3, SNORD102, POLR3GL, OR2M3, PDE5A, RAD21L1, SLC4A8, CCDC42, ORM2, COL4A1, SULT1C4, FAM149A, C20orf203, ANGPTL3, SMAD9, ITGBL1, WDSUB1, FBXW10B, SSTR1,
SLC30A3, CALB1, TM7SF2, GIMAP1, NUCB2, ASB9, SNORA9, LILRB1, PSTPIP2, ZFYVE9, GJB7, HMCN1, S100P, SLC44A4, COL14A1, AMIGO2, SNORA52, OR2A12, SECTM1, MBOAT1, RPS6KA5, ENAM, ZDHHC2, PRKCZ, BEST1,
CNFN, SCARNA22, PCDHB3, OR4C16, KIAA1217, RRAGD, PSMB11, RIPK1, MIR23A, FHOD3, DEFB106B, FLVCR2, ADAP2, P2RY2, DCN, CSPG4, IL36R, CLRN2, AIF1L, MAL2, SLC27A2, CD1C, MEP1B, SACK1A, EFNA3,
SPINK5, OR51T1, DDX60L, LIPA, KBTBD8, HLA-DRB5, DDX60, C4BPB, UBQLN3, MUC16, IL7, TMEM196, MRGPRX1, CENPE, SQLE, AKR1C1, KIF20B, ITIH5, FBXO32, OR13C5, SNORA64, ADAMTSL4, GCNA, EPCAM, NALCN,
KLRC1, ALCAM, GATM, CAPRIN2, FRY, GABRA4, MC2R, IGFBP3, TTC23L, CLCN4, WDR49, CORIN, ARSL, CLDN3, OR13C8, ELAC1, SPINT4, CFAP53, PIGF, OR2G2, TMEM50B, PLEKHG7, CARD6, LIX1, RNF144B,
GPM6A, MIR221, SLFN5, AP3B2, OTUD1, LY86, CCDC73, ODAD2, MTFP1, PRTFDC1, ADPRH, AVEN, TRIM48, ORM1, NMBR, SSX7, DGKI, HSPB3, CIB2, MCUB, GRIK3, HAS2, AGT, C8B, AADACL3,
XKR3, FN3K, TAS2R5, ZNF549, PLLP, LRIG1, ZNF774, SYT14L, SMOC2, GNMT, SACK1C, PEG3, TXNDC17, PCK1, MIRLET7C, FAM174A, SNORD6, CER1, MCTP2, OR1Q1, ZNF558, LAMA4, RANBP3L, MDK, HMOX1,
LIPG, CREB5, MIR24-2, TMEM86A, TTLL7, SCML1, THBS1, POM121L4P, TEKT2, GDAP1, TUBA3E, DNHD1, CYP4Z2P, SECISBP2L, SLFN11, ADGRG3, BTN3A1, ARID5B, MFSD6, LTF, KCNQ2, CSRP2, OR5B12, ARRB1, POSTN,
MST1R, PEG10, NPAS2, EBI3, TIMP2, H3C10, FKBP7, VHLL, SLC39A2, H2AC17, ANPEP, PTGS2, ZNF154, TADA2A, OR8B8, LAIR2, AKAP14, LDAH, SNORA21, SALL2, GPRIN3, PRKG1, LGR6, ZNF556, CYB5A
